# CPC014 ASC 24H-s1122-10.0

Organism: Homo sapiens
Source: Enrichr library LINCS L1000 Chem Pert
Set type: genes differentially expressed after treatment with a drug or compound
Resource: https://clue.io/

Up-regulated or higher (150):
ABI2, ACAT2, ACOT9, ACOX1, ACSBG1, ADAMTS7, AK2, AKT1, ALDH3A1, ALPG, ANAPC5, ANXA11, AOX1, APAF1, APBB2, APLNR, APLP1, APOE, ARG2, ARHGAP11A, ARHGAP33, ARHGAP35, ARID1A, ARL4C, ASMTL,
ASS1, ATXN2L, BABAM2, BAP1, BAX, BCAT2, BEST2, BIN3-IT1, BMP15, BRCA1, BTG4, C2CD2L, C5, C6orf120, CACNA1D, CACNA1I, CARMIL1, CCDC30, CCND1, CD36, CD47, CDC14B, CDC25A, CDK2, CDKN2D,
CHERP, CHMP6, CLCA2, CLCNKB, CLN5, COL18A1, COPS8, CORO1A, CREBL2, CREM, CRTC3, CRY2, CRYGA, CRYGB, CRYGC, CTBP2, CTNNA1, DAG1, DCAF11, DCTN5, DDB1, DDX27, DDX52, DHRS12, DKK3,
DLX5, DMTN, DNASE1L2, DPT, DPY19L2P2, DR1, DSG2, ECPAS, EIF1AX, EIF4EBP1, ELK1, EN1, ENPP1, EPS8L1, ESRRA, ESYT1, ETAA1, FAM182B, FBXL6, FBXO24, FERMT2, FGFR4, FLAD1, FNDC4, FSHB,
GABRP, GBE1, GNAI3, GNG13, GOLGB1, GRIN1, GUCY1B1, HES1, HFE, HIC2, HLF, HMBS, HNRNPH2, HSPH1, HUNK, IGHM, IL6ST, IQGAP1, ITGB5, KCNC3, KDM6A, KIAA0319L, KIF18B, KNOP1, LIMK2,
MAP3K4, MELK, MEST, MIF, MINDY1, MSH6, NAXD, NOX4, NUP160, NUP62, OAT, PGM1, POLR2K, PPIG, PPP1R3D, PROS1, PTK2B, PTPRF, RAD50, SMAD3, SRCAP, TRIM2, WWC2, ZNF862, ZNF91

Down-regulated or lower (73):
AASDHPPT, ANK2, APOBEC3G, ARAP2, ASGR1, ASMT, ASPN, ATF4, ATMIN, ATP2A3, AUP1, BAMBI, BBS10, BHLHE40, BMAL1, BNIP1, BRD4, BTBD3, CCDC25, CCDC81, CCHCR1, CCKAR, CCZ1, CD247, CD27,
CDK2AP1, CENPM, CEP135, CHD3, CLU, CR2, CRYZ, CTNND1, CYP1A1, DAXX, DSP, DUSP4, EED, EIF4G1, ELK4, GAS8-AS1, GIPC1, GNAT1, GPX3, GRM4, IFNA2, JMJD6, JPT2, MAPK9, MAPKAPK2,
MFSD1, NUS1P3, PCM1, PHC1, PIK3C2B, PMS2P3, PPAN, PTPN1, RAB11B, RAB11FIP2, RECK, RFPL1S, RFX5, RPS6, SH3BP5, STAT5B, TAF1D, TBL1Y, TRPM3, TUBB6, USP14, XPNPEP2, ZNF768
